Organism: Homo sapiens
Source: Harmonizome dataset Tahoe Therapeutics Tahoe 100M Perturbation Atlas
Set type: drug perturbation
Association: gene-drug perturbation associations by differential expression of gene following drug perturbation
Measurement: gene expression by RNA-seq

Increased expression (100):
ITGA2, DCBLD2, AKAP12, SVIL, FN1, SAMD4A, IGFBP1, DSPP, ENO1, EHBP1, ASPH, FAM107B, FRMD5, HIVEP2, GMDS, TIMP1, SPTBN1, SOX5, ITGB1, ERRFI1, EXT1, HSPD1, GBE1, CCL20, APLP2,
KYNU, CANX, HSP90AB1, SERPINA1, STAT1, PITPNC1, HSP90B1, DST, ATXN1, FAT1, DOCK4, MAML2, SPATS2L, RASGRF2, EIF2AK2, MACF1, SYNE1, HSP90AA1, KIAA1217, HNRNPA2B1, EEF1A1, LDHA, ANKRD1, ASAP2, PDLIM5,
RNF213, CTNNA1, TNS1, BCL2L1, PEG3, FOXP1, PLOD2, LAMB1, CORO1C, ASAP1, NFKB1, ACSL5, ABAT, TNFAIP3, ARL5B, ZBTB20, PHLDA1, SRGAP1, LRRTM4, NKD1, KRT23, MYH9, CRY1, ABTB3, AGAP1,
LRMDA, MCL1, PPP1R15A, SPSB1, RAB3B, ATP10A, ERN1, GCLC, SEPTIN9, DUSP6, CSGALNACT2, TM4SF1, GRB10, DIP2B, HOMER1, TCIM, UACA, NPAS2, GK, PTPRN2, RIGI, HS2ST1, ITGB5, EEF2, OSBPL8

Decreased expression (100):
- IGF2 (insulin like growth factor 2)
- TPT1 (tumor protein, translationally-controlled 1)
- APOA2 (apolipoprotein A2)
- GAPDH (glyceraldehyde-3-phosphate dehydrogenase)
- RPS6 (ribosomal protein S6)
- RPL37A (ribosomal protein L37a)
- RPL11 (ribosomal protein L11)
- RPL35A (ribosomal protein L35a)
- FTL (ferritin light chain)
- RPS29 (ribosomal protein S29)
- RPS8 (ribosomal protein S8)
- RPL5 (ribosomal protein L5)
- RPLP2 (ribosomal protein lateral stalk subunit P2)
- RPL31 (ribosomal protein L31)
- RPS27A (ribosomal protein S27a)
- RPLP1 (ribosomal protein lateral stalk subunit P1)
- RBM39 (RNA binding motif protein 39)
- RPS19 (ribosomal protein S19)
- RPS12 (ribosomal protein S12)
- VPS54 (VPS54 subunit of GARP complex)
- PTMA (prothymosin alpha)
- C3 (complement C3)
- RPS24 (ribosomal protein S24)
- ACSL4 (acyl-CoA synthetase long chain family member 4)
- RBM25 (RNA binding motif protein 25)
- RPS13 (ribosomal protein S13)
- RPL26 (ribosomal protein L26)
- NDRG1 (N-myc downstream regulated 1)
- TMSB10 (thymosin beta 10)
- GNAS (GNAS complex locus)
- RPL34 (ribosomal protein L34)
- RPS21 (ribosomal protein S21)
- GPC6 (glypican 6)
- RPL9 (ribosomal protein L9)
- RPS3 (ribosomal protein S3)
- AMBP (alpha-1-microglobulin/bikunin precursor)
- APOE (apolipoprotein E)
- GPC3 (glypican 3)
- AHSG (alpha 2-HS glycoprotein)
- RPS10 (ribosomal protein S10)
- ZMYND8 (zinc finger MYND-type containing 8)
- KIF1B (kinesin family member 1B)
- RPS14 (ribosomal protein S14)
- TNRC6B (trinucleotide repeat containing adaptor 6B)
- EML4 (EMAP like 4)
- RBPJ (recombination signal binding protein for immunoglobulin kappa J region)
- RPL37 (ribosomal protein L37)
- RPL7A (ribosomal protein L7a)
- EIF1 (eukaryotic translation initiation factor 1)
- ELF2 (E74 like ETS transcription factor 2)
- RPS11 (ribosomal protein S11)
- TAX1BP1 (Tax1 binding protein 1)
- PTBP3 (polypyrimidine tract binding protein 3)
- RPS23 (ribosomal protein S23)
- TBL1XR1 (TBL1X/Y related 1)
- EIF5B (eukaryotic translation initiation factor 5B)
- RPL30 (ribosomal protein L30)
- RPL32 (ribosomal protein L32)
- RPL13A (ribosomal protein L13a)
- RPS25 (ribosomal protein S25)
- PTTG1IP (PTTG1 interacting protein)
- RPL19 (ribosomal protein L19)
- RPL38 (ribosomal protein L38)
- VDAC1 (voltage dependent anion channel 1)
- CAMK2N1 (calcium/calmodulin dependent protein kinase II inhibitor 1)
- KDM3A (lysine demethylase 3A)
- RPL12 (ribosomal protein L12)
- TRIM26 (tripartite motif containing 26)
- RPLP0 (ribosomal protein lateral stalk subunit P0)
- PTPRM (protein tyrosine phosphatase receptor type M)
- PNRC1 (proline rich nuclear receptor coactivator 1)
- CAMTA1 (calmodulin binding transcription activator 1)
- RPS16 (ribosomal protein S16)
- PERP (p53 apoptosis effector related to PMP22)
- RPS5 (ribosomal protein S5)
- MAP4K4 (mitogen-activated protein kinase kinase kinase kinase 4)
- AUH (AU RNA binding methylglutaconyl-CoA hydratase)
- MLLT10 (MLLT10 histone lysine methyltransferase DOT1L cofactor)
- RPS20 (ribosomal protein S20)
- RPS17 (ribosomal protein S17)
- NIPBL (NIPBL cohesin loading factor)
- ANKRD10 (ankyrin repeat domain 10)
- KTN1 (kinectin 1)
- FBXL20 (F-box and leucine rich repeat protein 20)
- ZNF292 (zinc finger protein 292)
- AKAP9 (A-kinase anchoring protein 9)
- APOA1 (apolipoprotein A1)
- KIAA1958 (KIAA1958)
- ARID4B (AT-rich interaction domain 4B)
- ARID3A (AT-rich interaction domain 3A)
- QKI (QKI, KH domain containing RNA binding)
- INSR (insulin receptor)
- RPS15 (ribosomal protein S15)
- ZFHX3 (zinc finger homeobox 3)
- SREBF2 (sterol regulatory element binding transcription factor 2)
- ROBO1 (roundabout guidance receptor 1)
- WDR45B (WD repeat domain 45B)
- PNISR (PNN interacting serine and arginine rich protein)
- DTNA (dystrobrevin alpha)
- TOMM20 (translocase of outer mitochondrial membrane 20)

Set: EX229_HepG2/C3A
EX229 perturbation in HepG2/C3A cell line (Tahoe Therapeutics)
